Gene list: CPC006 SW480 6H-darinaparsin-10.0
Species: Homo sapiens
Database: Enrichr library LINCS L1000 Chem Pert
Set type: genes differentially expressed after treatment with a drug or compound
Resource: https://clue.io/

Up-regulated or higher (76):
- CCND2 (cyclin D2)
- PIP (prolactin induced protein)
- NRXN2 (neurexin 2)
- TICAM1 (TIR domain containing adaptor molecule 1)
- HTT (huntingtin)
- IL5RA (interleukin 5 receptor subunit alpha)
- PKLR (pyruvate kinase L/R)
- APOA1 (apolipoprotein A1)
- MRPL15 (mitochondrial ribosomal protein L15)
- KLHL9 (kelch like family member 9)
- NPY (neuropeptide Y)
- CHD1L (chromodomain helicase DNA binding protein 1 like)
- NEU2 (neuraminidase 2)
- NPEPL1 (aminopeptidase like 1)
- APOOL (apolipoprotein O like)
- ABHD6 (abhydrolase domain containing 6, acylglycerol lipase)
- ADAMTS8 (ADAM metallopeptidase with thrombospondin type 1 motif 8)
- WSB2 (WD repeat and SOCS box containing 2)
- NEK3 (NIMA related kinase 3)
- TALDO1 (transaldolase 1)
- DUSP6 (dual specificity phosphatase 6)
- IGF1R (insulin like growth factor 1 receptor)
- BCL7C (BAF chromatin remodeling complex subunit BCL7C)
- AAGAB (alpha and gamma adaptin binding protein)
- TDRD3 (tudor domain containing 3)
- OXA1L (OXA1L mitochondrial inner membrane insertase)
- TM4SF1 (transmembrane 4 L six family member 1)
- TAOK2 (TAO kinase 2)
- CLU (clusterin)
- FAM234B (family with sequence similarity 234 member B)
- TEAD3 (TEA domain transcription factor 3)
- ENSA (endosulfine alpha)
- LHFPL6 (LHFPL tetraspan subfamily member 6)
- LIG3 (DNA ligase 3)
- BIRC3 (baculoviral IAP repeat containing 3)
- FAH (fumarylacetoacetate hydrolase)
- MIA2 (MIA SH3 domain ER export factor 2)
- ZNF783 (zinc finger protein 783)
- TJAP1 (tight junction associated protein 1)
- POU4F2 (POU class 4 homeobox 2)
- SRCAP (Snf2 related CREBBP activator protein)
- KLC2 (kinesin light chain 2)
- ZNHIT6 (zinc finger HIT-type containing 6)
- DTNA (dystrobrevin alpha)
- HTR5A (5-hydroxytryptamine receptor 5A)
- ZNF79 (zinc finger protein 79)
- IL16 (interleukin 16)
- ZNF787 (zinc finger protein 787)
- HAVCR1 (hepatitis A virus cellular receptor 1)
- ZNHIT2 (zinc finger HIT-type containing 2)
- PIP4K2A (phosphatidylinositol-5-phosphate 4-kinase type 2 alpha)
- LAPTM5 (lysosomal protein transmembrane 5)
- EYA2 (EYA transcriptional coactivator and phosphatase 2)
- WNT7A (Wnt family member 7A)
- BEX4 (brain expressed X-linked 4)
- ARID4B (AT-rich interaction domain 4B)
- AGPAT5 (1-acylglycerol-3-phosphate O-acyltransferase 5)
- SPDL1 (spindle apparatus coiled-coil protein 1)
- UBR7 (ubiquitin protein ligase E3 component n-recognin 7)
- DNM1L (dynamin 1L)
- TANC2 (tetratricopeptide repeat, ankyrin repeat and coiled-coil containing 2)
- BICD2 (BICD cargo adaptor 2)
- RBKS (ribokinase)
- ZNHIT3 (zinc finger HIT-type containing 3)
- PPIA (peptidylprolyl isomerase A)
- TCF12 (transcription factor 12)
- BRD3OS (BRD3 opposite strand)
- LY75 (lymphocyte antigen 75)
- KDM5B (lysine demethylase 5B)
- HBS1L (HBS1 like translational GTPase)
- RPA1 (replication protein A1)
- TCF3 (transcription factor 3)
- CCND1 (cyclin D1)
- PPFIBP2 (PPFIB scaffold protein 2)
- RREB1 (ras responsive element binding protein 1)
- REEP4 (receptor accessory protein 4)

Down-regulated or lower (71):
- DSG2 (desmoglein 2)
- EPB41L3 (erythrocyte membrane protein band 4.1 like 3)
- C6orf62 (chromosome 6 open reading frame 62)
- STK10 (serine/threonine kinase 10)
- ITGB4 (integrin subunit beta 4)
- H2AC11 (H2A clustered histone 11)
- ARHGAP22 (Rho GTPase activating protein 22)
- CPNE6 (copine 6)
- APOC4 (apolipoprotein C4)
- AMZ2 (archaelysin family metallopeptidase 2)
- DKC1 (dyskerin pseudouridine synthase 1)
- BMP7 (bone morphogenetic protein 7)
- APEH (acylaminoacyl-peptide hydrolase)
- BCAT2 (branched chain amino acid transaminase 2)
- RASA1 (RAS p21 protein activator 1)
- ABLIM1 (actin binding LIM protein 1)
- ABHD2 (abhydrolase domain containing 2, acylglycerol lipase)
- AKR1C1 (aldo-keto reductase family 1 member C1)
- HADHA (hydroxyacyl-CoA dehydrogenase trifunctional multienzyme complex subunit alpha)
- DNAJC4 (DnaJ heat shock protein family (Hsp40) member C4)
- AHNAK (AHNAK nucleoprotein)
- KNOP1 (lysine rich nucleolar protein 1)
- EHD1 (EH domain containing 1)
- BLOC1S1 (biogenesis of lysosomal organelles complex 1 subunit 1)
- GRIN1 (glutamate ionotropic receptor NMDA type subunit 1)
- AK2 (adenylate kinase 2)
- HESX1 (HESX homeobox 1)
- BRCA2 (BRCA2 DNA repair associated)
- NTRK2 (neurotrophic receptor tyrosine kinase 2)
- GBX2 (gastrulation brain homeobox 2)
- CEP135 (centrosomal protein 135)
- HNRNPL (heterogeneous nuclear ribonucleoprotein L)
- ATF4 (activating transcription factor 4)
- ABCE1 (ATP binding cassette subfamily E member 1)
- RAB27A (RAB27A, member RAS oncogene family)
- EBLN2 (endogenous Bornavirus like nucleoprotein 2)
- ADCK2 (aarF domain containing kinase 2)
- DNAH17 (dynein axonemal heavy chain 17)
- CD4 (CD4 molecule)
- GAR1 (GAR1 ribonucleoprotein)
- DICER1 (dicer 1, ribonuclease III)
- CTNNAL1 (catenin alpha like 1)
- CLP1 (cleavage factor polyribonucleotide kinase subunit 1)
- GPX2 (glutathione peroxidase 2)
- CEP85 (centrosomal protein 85)
- NFIB (nuclear factor I B)
- CYLD (CYLD lysine 63 deubiquitinase)
- ASPH (aspartate beta-hydroxylase)
- GZMK (granzyme K)
- FPGS (folylpolyglutamate synthase)
- BCCIP (BRCA2 and CDKN1A interacting protein)
- RECK (reversion inducing cysteine rich protein with kazal motifs)
- ATAT1 (alpha tubulin acetyltransferase 1)
- PTPRJ (protein tyrosine phosphatase receptor type J)
- H3C11 (H3 clustered histone 11)
- IFT122 (intraflagellar transport 122)
- ACSBG1 (acyl-CoA synthetase bubblegum family member 1)
- ARHGAP19 (Rho GTPase activating protein 19)
- DTNB (dystrobrevin beta)
- TBPL1 (TATA-box binding protein like 1)
- GABRR2 (gamma-aminobutyric acid type A receptor subunit rho2)
- BLNK (B cell linker)
- AGL (amylo-alpha-1,6-glucosidase and 4-alpha-glucanotransferase)
- CLN5 (CLN5 lysosomal BMP synthase)
- EPHA3 (EPH receptor A3)
- CDKN1C (cyclin dependent kinase inhibitor 1C)
- HRK (harakiri, BCL2 interacting protein)
- GCAT (glycine C-acetyltransferase)
- NOP14-AS1 (NOP14 antisense RNA 1)
- ATP6V1E1 (ATPase H+ transporting V1 subunit E1)
- DPY19L2P2 (DPY19L2 pseudogene 2)
